# AB-00-VH52_10uM

Organism: Homo sapiens
Source: Harmonizome dataset NIBR DRUG-seq U2OS MoA Box Gene Expression Profiles
Set type: drug perturbation
Association: gene-drug perturbation associations by differential expression of gene following drug perturbation
Measurement: gene expression by RNA-seq

Dose=10uM, 1-Methylcyclopropyl 4-(((5-(4-(((1-methylazetidin-3-yl)methyl)sulfonyl)-2-oxopiperazin-1-yl)pyrazin-2-yl)oxy)methyl)piperidine-1-carboxylate targeting GPR119 (Novartis, 66904955)

Increased expression (2):
- SCD (stearoyl-CoA desaturase)
- FDPS (farnesyl diphosphate synthase)

Link: https://pubchem.ncbi.nlm.nih.gov/compound/66904955
